# BRD-K47784292

Organism: Homo sapiens
Source: Harmonizome dataset LINCS L1000 CMAP Chemical Perturbation Consensus Signatures
Set type: small molecule perturbation
Association: gene-small molecule associations by differential expression of gene following small molecule perturbation
Measurement: gene expression by L1000 assay

Increased expression (318):
PMM2, ZBTB24, PAN2, SNX29, PCDHB1, LAIR1, PDHX, EGLN3, GDPD3, LRP2, NIT1, DAB2, TBX3, ADAT1, GRIN2C, DNAJC15, APOBEC1, APOLD1, ACVR2B-AS1, MGP, GJA1, MTCL2, LINC01260, PTGES3, MTUS1,
CD1A, ENPEP, SRSF7, CIAO3, OR7C2, LYVE1, GBA3, EMC8, DPEP1, ARPP19, FGF2, PLXDC1, TCTN1, RAB32, EMCN, TRADD, MMP1, SLC8B1, GPR161, ZMAT4, SNTB2, ADAMTS3, CHRNA3, PTPRO, PCNX2,
MS4A6A, SEMA6D, MMP13, YAP1, RUBCNL, EOLA2, FAT1, HOXA2, RRH, LINC01565, FZD4, CBLN1, EOLA1, MAP3K12, MC4R, HAND2-AS1, GPR12, LHX6, SLC1A6, ARHGAP32, LYPLA1, TAFAZZIN, NDFIP1, CLUHP3, SLC10A2,
TMEM135, TMEM208, CER1, RPL10, CA11, RHPN1-AS1, PPP1R12B, SLC12A2, IPO13, HAT1, MRPL49, DEFA5, PCLO, MSR1, COPZ1, MRPS14, SMPD3, NDUFA6, CHKB, PIK3R3, MAPK10, LYZ, HCCS, IFNA14, PSMB1,
CDKN2C, LGI2, PROZ, LINC00339, ACTG2, CYP19A1, CDH5, SCAND2P, HOXA5, RIMS2, PDK2, IFNA21, GPA33, TYROBP, NDUFAB1, TSPAN9, DCAF1, RBMS2, CST5, PAK6, GJA4, CLCA1, C1orf21, KRT1, ADAM20,
PSG2, SLC12A7, FGL2, ANGPTL2, IRF6, GLB1L, SLC26A10P, RAB17, ZSCAN32, NDUFB2, SIGLEC1, DUSP12, NEAT1, CD164, ELMO3, ZIC3, GNB1, ZC4H2, ADNP2, CNTN5, TTC17, SH3BGRL, DELE1, WBP11, FLT1,
HYDIN, ZNF652, HSF4, CCNC, REV3L, NQO2, MEP1B, SMO, ATF3, ABCC1, TAS2R4, CAV1, UBE2I, ZNF500, CFAP74, FYB1, CES3, ADAMTS6, TSN, SSPN, HOXA4, GRPR, KLF7, MIS12, TLX1,
MCM2, QSER1, CLEC10A, GABRA4, HNF4G, NSMCE4A, UBE3B, HRH3, NSUN5, PALMD, FNBP1L, ATP5PO, SULT1B1, ZNF12, KLF8, NECAP1, LINC01587, GUK1, HIRA, PEX7, SLC5A1, CNPPD1, DYNC2H1, PELI2, CLEC1A,
CORO1A, ADORA3, GOLGA6A, CD2AP, SRSF6, SH2B1, KRTAP1-3, CHST5, HOXC11, TXNL4B, PTPRB, ANKRD6, STMN4, NMU, MCTS1, SNRPA1, ZC3H7B, MCRS1, AOC4P, NPPB, CST1, MAP2K6, SLC28A2, NFKB2, TSPO,
TCEAL9, TMEM63A, SLC12A3, HPGD, SNX13, HIRIP3, SYNJ2BP, TRIP11, CCDC177, PCNT, SCD5, NECAP2, CPE, CD209, SLC5A7, WWOX, RHOT2, TP53I11, CEACAM4, FAR2, BNIP3L, SPTB, SERP1, THAP7, MAB21L1,
MED17, COL5A3, CTSC, ATP5PF, CA5B, WDFY3, CD36, SULT1A1, ZDHHC17, ACKR4, TCF7, NEU3, CLCN7, EZR, F13A1, IL32, NSUN5P1, DNAJA2, HAO2, TRMT2B, TSHZ2, MUTYH, NBEA, MMRN2, KRT38,
RORC, LSS, C1QB, CD3E, ZBTB20, APBB1, ARHGEF5, ZNF154, UCKL1, FSD1, DGAT1, PKP2, GSTCD, FMO1, DRC4, LRRC8B, CHGB, SPIN2A, ZNF345, DCLK2, PHOX2B, SLC7A9, HHEX, TP53TG1, LONP2,
OR5I1, TCN2, FJX1, ADAMDEC1, RNF186, COASY, SULT1A2, COQ9, ADTRP, SMCO4, LOC155060, FCGBP, TREML2, CA1, HYAL2, KRT76, HESX1, CKS1B

Decreased expression (287):
PTDSS1, CD19, RABGAP1, PHTF1, SLC9A7, LAT2, LRPAP1, CTSD, ZCCHC24, SGK1, SBNO1, KLF3-AS1, CLEC2D, CD79B, IL4, USP22, INTS8, TSPAN8, STEAP1B, HCN2, ZBTB7C, URI1, CINP, FAM30A, UQCRB,
STK3, NBN, PHACTR1, OXT, MBIP, DIRAS3, PRMT2IP, SEMA3D, VPREB1, MTERF3, SLFN12, SP140, EVI5, DHPS, DUSP22, PURA, CDYL, SCRIB, POU3F4, RPL7, PHF24, ZPR1, MYH3, PLD3, FBL,
LXN, RALBP1, SLC18A3, CES1, LPIN2, SLC36A1, PAX5, GRHL2, SYMPK, CD22, ZNF79, ANKRD27, TLL2, CSNK1G1, SLCO5A1, AFG3L2, DDX52, ACHE, ACTN4, MS4A1, EIF3F, LAMP1, RCVRN, NPTN, SPAG1,
DHX32, SLC17A9, RNF8, GPR68, CD82, PCDHA6, PARD6B, DYRK1B, SLC43A1, MYH15, CLIP2, GNB5, RAP1A, MROH7, GCGR, KCNQ4, WDR41, RAB27B, SLAMF7, MUC5B, SLAMF1, CEP76, RABGGTA, CCNE1, GIPR,
GLDC, SUN2, BANK1, CADM3, NABP1, FKBPL, FEZ1, THOC1, PARP1, BST2, LSAMP, ERMP1, MSMB, CCNI, IL2, CHIA, SCAMP2, KIF1C, STX11, NXPE3, FXYD1, SERPIND1, E2F8, RHOG, HBZ,
TRMT9B, CPN2, EIF4G3, TCEAL4, IMPDH2, IL3, MEST, POP4, PDE7B, HTATSF1, PRDM12, CCT7, XRCC3, NVL, COL8A1, GPR183, BAHD1, HLA-DRB1, LTK, SERPINC1, SERPINB10, GABRA3, GDF11, P2RY2, ZNF132,
USP32, TSEN34, KIFBP, POU2AF1, ELL, LCOR, SSTR1, MYH8, STON1, SMG6, TACC3, SYPL1, BMS1, TXNRD1, CASS4, DHX34, TCL1A, NEK4, EEF1AKMT2, NSA2, VPS41, CD79A, ARHGAP35, PVR, CEP192,
P2RX3, ADRB1, P2RY10, NSD3, SKA1, SHOC2, LTA, C4BPA, TEC, GPX7, XRCC1, MUC1, LIN7A, SLC6A15, ENTREP3, HTR1F, GHRHR, DDX3Y, CKAP5, CPAP, KLRC3, PGM1, ANK1, DNAI2, POU6F2,
CCDC70, NT5E, SF3A1, CDK5R2, MRPL4, IL18, VGLL3, UXT, PEX6, AATF, CDK5R1, CRYGD, PLCG2, HOXA1, NSF, KIF3A, POLH, DHRS1, HTATIP2, CAPNS1, MAP2K3, SEPTIN7, RBM42, NELFA, PKN1,
PITRM1, SNAPC3, ARIH1, CPN1, OR7E14P, CBARP, RIPK2, BMP8B, MPHOSPH10, MAG, EXOSC7, PLAG1, ARPC1B, FGF7, BFSP2, FOXRED2, HMHB1, KAT6A, BICRA, ECSIT, MRPL36, RABAC1, PID1, AICDA, RDH11,
EXTL1, CDC42EP4, H2BC11, C1GALT1, PNMA1, CSDE1, SFTPD, DSCAM, TBC1D29P, LNPEP, LUZP1, F13B, EIF3E, PLAA, ALDH3A2, BCAS3, IPCEF1, STXBP3, GPATCH1, MIA2, MSH3, PSTPIP2, AHSG, IL5, DRD4,
TM9SF2, ITGB6, KIAA0586, RAB3B, ZFR2, E2F3, LGALS3BP, CEP250, PSCA, ARID4A, PPM1D, DCPS
